# LJP006 LNCAP 24H-WYE-125132-0.37

Organism: Homo sapiens
Source: Enrichr library LINCS L1000 Chem Pert
Set type: genes differentially expressed after treatment with a drug or compound
Resource: https://clue.io/

Up-regulated or higher (129):
- IL20RA (interleukin 20 receptor subunit alpha)
- MAGED1 (MAGE family member D1)
- GOLGA8H (golgin A8 family member H)
- ZNF292 (zinc finger protein 292)
- TIMP1 (TIMP metallopeptidase inhibitor 1)
- HERC6 (HECT and RLD domain containing E3 ubiquitin protein ligase family member 6)
- WDR45 (WD repeat domain 45)
- ANXA3 (annexin A3)
- IL1R1 (interleukin 1 receptor type 1)
- IRS2 (insulin receptor substrate 2)
- OLFM4 (olfactomedin 4)
- CDH11 (cadherin 11)
- OGT (O-linked N-acetylglucosamine (GlcNAc) transferase)
- LCN2 (lipocalin 2)
- SPARCL1 (SPARC like 1)
- MLPH (melanophilin)
- N4BP2L2 (NEDD4 binding protein 2 like 2)
- ERBB2 (erb-b2 receptor tyrosine kinase 2)
- LAMA3 (laminin subunit alpha 3)
- SELENOP (selenoprotein P)
- MAFF (MAF bZIP transcription factor F)
- HSD17B11 (hydroxysteroid 17-beta dehydrogenase 11)
- S100A12 (S100 calcium binding protein A12)
- SAT1 (spermidine/spermine N1-acetyltransferase 1)
- MAN2A1 (mannosidase alpha class 2A member 1)
- RNASET2 (ribonuclease T2)
- PDZRN3 (PDZ domain containing ring finger 3)
- PAPSS2 (3'-phosphoadenosine 5'-phosphosulfate synthase 2)
- IGFBP3 (insulin like growth factor binding protein 3)
- RND3 (Rho family GTPase 3)
- IRS1 (insulin receptor substrate 1)
- H1-2 (H1.2 linker histone, cluster member)
- NOP53 (NOP53 ribosome biogenesis factor)
- CAMLG (calcium modulating ligand)
- FNDC3B (fibronectin type III domain containing 3B)
- LOC100272216
- RELN (reelin)
- NPDC1 (neural proliferation, differentiation and control 1)
- RUFY3 (RUN and FYVE domain containing 3)
- IMPDH2 (inosine monophosphate dehydrogenase 2)
- P4HTM (prolyl 4-hydroxylase, transmembrane)
- ID4 (inhibitor of DNA binding 4)
- ZSCAN18 (zinc finger and SCAN domain containing 18)
- KAT6B (lysine acetyltransferase 6B)
- FMOD (fibromodulin)
- WWTR1 (WW domain containing transcription regulator 1)
- PLCB4 (phospholipase C beta 4)
- IDUA (alpha-L-iduronidase)
- PSD3 (pleckstrin and Sec7 domain containing 3)
- SLC4A4 (solute carrier family 4 member 4)
- KTN1 (kinectin 1)
- GAREM1 (GRB2 associated regulator of MAPK1 subtype 1)
- MAN2C1 (mannosidase alpha class 2C member 1)
- CST3 (cystatin C)
- PTN (pleiotrophin)
- CPE (carboxypeptidase E)
- PDGFD (platelet derived growth factor D)
- TM4SF1 (transmembrane 4 L six family member 1)
- IFI6 (interferon alpha inducible protein 6)
- TTC17 (tetratricopeptide repeat domain 17)
- HEPH (hephaestin)
- CLU (clusterin)
- PTEN (phosphatase and tensin homolog)
- SEZ6L2 (seizure related 6 homolog like 2)
- TUSC3 (tumor suppressor candidate 3)
- AZGP1 (alpha-2-glycoprotein 1, zinc-binding)
- DUSP4 (dual specificity phosphatase 4)
- RAPGEF2 (Rap guanine nucleotide exchange factor 2)
- BASP1 (brain abundant membrane attached signal protein 1)
- PILRB (paired immunoglobin like type 2 receptor beta)
- CHI3L1 (chitinase 3 like 1)
- RPL36 (ribosomal protein L36)
- GLG1 (golgi glycoprotein 1)
- VPS51 (VPS51 subunit of GARP complex)
- USP11 (ubiquitin specific peptidase 11)
- ENOSF1 (enolase superfamily member 1)
- LOC220594
- DLK1 (delta like non-canonical Notch ligand 1)
- DSG1 (desmoglein 1)
- TTC3 (tetratricopeptide repeat domain 3)
- LAMB2 (laminin subunit beta 2)
- RPL31 (ribosomal protein L31)
- EDN3 (endothelin 3)
- TLE1 (TLE family member 1, transcriptional corepressor)
- SATB2 (SATB homeobox 2)
- SLC75A1 (solute carrier family 75 member 1)
- ICA1 (islet cell autoantigen 1)
- ZMIZ1 (zinc finger MIZ-type containing 1)
- GOLGA8B (golgin A8 family member B)
- NOTCH2NLA (notch 2 N-terminal like A)
- CSNK2A2 (casein kinase 2 alpha 2)
- ARG1 (arginase 1)
- NT5E (5'-nucleotidase ecto)
- PNRC1 (proline rich nuclear receptor coactivator 1)
- LXN (latexin)
- IDS (iduronate 2-sulfatase)
- H2AC25 (H2A clustered histone 25)
- ETV1 (ETS variant transcription factor 1)
- RGS5 (regulator of G protein signaling 5)
- BPTF (bromodomain PHD finger transcription factor)
- ECHDC2 (enoyl-CoA hydratase domain containing 2)
- EGFR (epidermal growth factor receptor)
- KIF13B (kinesin family member 13B)
- CIRBP (cold inducible RNA binding protein)
- GOLM1 (golgi membrane protein 1)
- ABCA8 (ATP binding cassette subfamily A member 8)
- GJA1 (gap junction protein alpha 1)
- TFPI (tissue factor pathway inhibitor)
- ATP9A (ATPase phospholipid transporting 9A)
- GOLGA8A (golgin A8 family member A)
- XK (X-linked Kx blood group antigen, Kell and VPS13A binding protein)
- ATMIN (ATM interactor)
- SOX9 (SRY-box transcription factor 9)
- NEAT1 (nuclear paraspeckle assembly transcript 1)
- CDKN1B (cyclin dependent kinase inhibitor 1B)
- LYPD3 (LY6/PLAUR domain containing 3)
- FXR1 (FMR1 autosomal homolog 1)
- TENT5A (terminal nucleotidyltransferase 5A)
- BNIP3L (BCL2 interacting protein 3 like)
- LGALS8 (galectin 8)
- ZNF91 (zinc finger protein 91)
- ENPP2 (ectonucleotide pyrophosphatase/phosphodiesterase 2)
- TARBP1 (tRNA guanosine 2 -O-methyltransferase TARBP1)
- ASAH1 (N-acylsphingosine amidohydrolase 1)
- SPDEF (SAM pointed domain containing ETS transcription factor)
- PLAGL1 (PLAG1 like zinc finger 1)
- PLBD1 (phospholipase B domain containing 1)
- RRAGD (Ras related GTP binding D)
- HBP1 (HMG-box transcription factor 1)

Down-regulated or lower (100):
- MSH6 (mutS homolog 6)
- SKP2 (S-phase kinase associated protein 2)
- TRIP13 (thyroid hormone receptor interactor 13)
- VAMP8 (vesicle associated membrane protein 8)
- CDC6 (cell division cycle 6)
- CSTA (cystatin A)
- ACKR3 (atypical chemokine receptor 3)
- MCM3 (minichromosome maintenance complex component 3)
- HLA-DQB1 (major histocompatibility complex, class II, DQ beta 1)
- MYBL2 (MYB proto-oncogene like 2)
- HOXC10 (homeobox C10)
- ELOVL6 (ELOVL fatty acid elongase 6)
- ADM (adrenomedullin)
- WARS1 (tryptophanyl-tRNA synthetase 1)
- FOXM1 (forkhead box M1)
- DHFR (dihydrofolate reductase)
- BPHL (biphenyl hydrolase like)
- MYCBP (MYC binding protein)
- RFC5 (replication factor C subunit 5)
- CHEK2 (checkpoint kinase 2)
- PCK2 (phosphoenolpyruvate carboxykinase 2, mitochondrial)
- PSPH (phosphoserine phosphatase)
- IGL (immunoglobulin lambda locus)
- ENO1 (enolase 1)
- LSM4 (LSM4 homolog, U6 small nuclear RNA and mRNA degradation associated)
- TK1 (thymidine kinase 1)
- ITGAE (integrin subunit alpha E)
- MCM5 (minichromosome maintenance complex component 5)
- FOLR1 (folate receptor alpha)
- ASNS (asparagine synthetase (glutamine-hydrolyzing))
- STC2 (stanniocalcin 2)
- DIO1 (iodothyronine deiodinase 1)
- GINS2 (GINS complex subunit 2)
- SHMT2 (serine hydroxymethyltransferase 2)
- ZWINT (ZW10 interacting kinetochore protein)
- RFC3 (replication factor C subunit 3)
- TYMS (thymidylate synthetase)
- BIRC5 (baculoviral IAP repeat containing 5)
- CXCL9 (C-X-C motif chemokine ligand 9)
- EIF4EBP1 (eukaryotic translation initiation factor 4E binding protein 1)
- CENPU (centromere protein U)
- RFX5 (regulatory factor X5)
- MCM6 (minichromosome maintenance complex component 6)
- ASF1B (anti-silencing function 1B histone chaperone)
- SRSF7 (serine and arginine rich splicing factor 7)
- DCK (deoxycytidine kinase)
- GATA3 (GATA binding protein 3)
- MCM10 (minichromosome maintenance 10 replication initiation factor)
- NQO1 (NAD(P)H quinone dehydrogenase 1)
- PODXL (podocalyxin like)
- SLC7A5 (solute carrier family 7 member 5)
- PHLDA2 (pleckstrin homology like domain family A member 2)
- RRM2 (ribonucleotide reductase regulatory subunit M2)
- STMN1 (stathmin 1)
- POLR3K (RNA polymerase III subunit K)
- GDF15 (growth differentiation factor 15)
- CCNA2 (cyclin A2)
- CDC25A (cell division cycle 25A)
- CDC45 (cell division cycle 45)
- RFC2 (replication factor C subunit 2)
- EBP (EBP cholestenol delta-isomerase)
- NELL2 (neural EGFL like 2)
- DTL (denticleless E3 ubiquitin protein ligase adapter)
- TUBG1 (tubulin gamma 1)
- INSIG1 (insulin induced gene 1)
- DDIT4 (DNA damage inducible transcript 4)
- FANCI (FA complementation group I)
- MARS1 (methionyl-tRNA synthetase 1)
- ASS1 (argininosuccinate synthase 1)
- GINS1 (GINS complex subunit 1)
- ALDH1A1 (aldehyde dehydrogenase 1 family member A1)
- PSAT1 (phosphoserine aminotransferase 1)
- RAD51AP1 (RAD51 associated protein 1)
- GARS1 (glycyl-tRNA synthetase 1)
- OLFM1 (olfactomedin 1)
- DBI (diazepam binding inhibitor, acyl-CoA binding protein)
- PMAIP1 (phorbol-12-myristate-13-acetate-induced protein 1)
- PCNA (proliferating cell nuclear antigen)
- CCNE2 (cyclin E2)
- TIMELESS (timeless circadian regulator)
- ATF3 (activating transcription factor 3)
- RFC4 (replication factor C subunit 4)
- RNASEH2A (ribonuclease H2 subunit A)
- MELK (maternal embryonic leucine zipper kinase)
- FEN1 (flap structure-specific endonuclease 1)
- EZH2 (enhancer of zeste 2 polycomb repressive complex 2 subunit)
- AK2 (adenylate kinase 2)
- PCLAF (PCNA clamp associated factor)
- CNIH4 (cornichon family member 4)
- CDK2 (cyclin dependent kinase 2)
- PNP (purine nucleoside phosphorylase)
- GINS4 (GINS complex subunit 4)
- TIGAR (TP53 induced glycolysis regulatory phosphatase)
- RAD51 (RAD51 recombinase)
- ATAD2 (ATPase family AAA domain containing 2)
- GCH1 (GTP cyclohydrolase 1)
- PHGDH (phosphoglycerate dehydrogenase)
- APOBEC3B (apolipoprotein B mRNA editing enzyme catalytic subunit 3B)
- BRCA1 (BRCA1 DNA repair associated)
- SRSF3 (serine and arginine rich splicing factor 3)
